Gene set: BRD-A06929388_-666_HCC515_6.0_h_10.0_um
Species: Homo sapiens
Database: Harmonizome dataset LINCS L1000 CMAP Signatures of Differentially Expressed Genes for Small Molecules
Set type: small molecule perturbation
Association: gene-small molecule associations by differential expression of gene following small molecule perturbation
Measurement: gene expression by L1000 assay

Increased expression (30):
- 1060P11.3
- AKR1C1 (aldo-keto reductase family 1 member C1)
- AKR1C2 (aldo-keto reductase family 1 member C2)
- AKR1C3 (aldo-keto reductase family 1 member C3)
- ANPEP (alanyl aminopeptidase, membrane)
- ATP11B (ATPase phospholipid transporting 11B (putative))
- BAG3 (BAG cochaperone 3)
- CA2 (carbonic anhydrase 2)
- CBR3 (carbonyl reductase 3)
- DNAJB1 (DnaJ heat shock protein family (Hsp40) member B1)
- GAB2 (GRB2 associated binding protein 2)
- GCLM (glutamate-cysteine ligase modifier subunit)
- HMOX1 (heme oxygenase 1)
- HSPA1A (heat shock protein family A (Hsp70) member 1A)
- HSPA6 (heat shock protein family A (Hsp70) member 6)
- IKZF1 (IKAROS family zinc finger 1)
- KLF4 (KLF transcription factor 4)
- MAP7 (microtubule associated protein 7)
- ME1 (malic enzyme 1)
- NDRG1 (N-myc downstream regulated 1)
- PHLDA2 (pleckstrin homology like domain family A member 2)
- PIR (pirin)
- PLPP3 (phospholipid phosphatase 3)
- PPP1R13B (protein phosphatase 1 regulatory subunit 13B)
- RGCC (regulator of cell cycle)
- S100P (S100 calcium binding protein P)
- SLC7A11 (solute carrier family 7 member 11)
- TRIM2 (tripartite motif containing 2)
- UGDH (UDP-glucose 6-dehydrogenase)
- WNT5A (Wnt family member 5A)

Decreased expression (25):
ATP5F1E, ATP6V1D, EIF2S3, EIF4G1, F3, FABP5, GPX3, HOPX, IFIT1, IFITM1, IFITM3, LMO2, MXRA7, NMU, OXTR, PLAT, PODXL, PRDX2, PSPH, PVALB, RPS26, SPARC, SRSF6, TNS1, TNS3
